Set: Levobupivacaine (hydrochloride)_SW48
Species: Homo sapiens
Database: Harmonizome dataset Tahoe Therapeutics Tahoe 100M Perturbation Atlas
Description: Levobupivacaine (hydrochloride) perturbation in SW48 cell line (Tahoe Therapeutics)
Set type: drug perturbation
Association: gene-drug perturbation associations by differential expression of gene following drug perturbation
Measurement: gene expression by RNA-seq

Increased expression (100):
- EEF2 (eukaryotic translation elongation factor 2)
- HSP90AA1 (heat shock protein 90 alpha family class A member 1)
- HSP90AB1 (heat shock protein 90 alpha family class B member 1)
- ACTG1 (actin gamma 1)
- RPL3 (ribosomal protein L3)
- HNRNPA2B1 (heterogeneous nuclear ribonucleoprotein A2/B1)
- SLC2A1 (solute carrier family 2 member 1)
- HSPA8 (heat shock protein family A (Hsp70) member 8)
- RACK1 (receptor for activated C kinase 1)
- FRAS1 (Fraser extracellular matrix complex subunit 1)
- EEF1A1 (eukaryotic translation elongation factor 1 alpha 1)
- DSPP (dentin sialophosphoprotein)
- EGR1 (early growth response 1)
- SYNE2 (spectrin repeat containing nuclear envelope protein 2)
- ANXA2 (annexin A2)
- FLOT1 (flotillin 1)
- NDRG1 (N-myc downstream regulated 1)
- RPS12 (ribosomal protein S12)
- FHIT (fragile histidine triad diadenosine triphosphatase)
- IGFBP3 (insulin like growth factor binding protein 3)
- EZR (ezrin)
- RPS17 (ribosomal protein S17)
- KLF5 (KLF transcription factor 5)
- SCD (stearoyl-CoA desaturase)
- KRT18 (keratin 18)
- DYNC1H1 (dynein cytoplasmic 1 heavy chain 1)
- FTH1 (ferritin heavy chain 1)
- ENO1 (enolase 1)
- FOS (Fos proto-oncogene, AP-1 transcription factor subunit)
- DNAJC5 (DnaJ heat shock protein family (Hsp40) member C5)
- RPS8 (ribosomal protein S8)
- SET (SET nuclear proto-oncogene)
- ITGA6 (integrin subunit alpha 6)
- CD9 (CD9 molecule)
- ITGB4 (integrin subunit beta 4)
- PRELID2 (PRELI domain containing 2)
- SRRM2 (serine/arginine repetitive matrix 2)
- TPM3 (tropomyosin 3)
- ACTN4 (actinin alpha 4)
- HNRNPA1 (heterogeneous nuclear ribonucleoprotein A1)
- VEGFA (vascular endothelial growth factor A)
- LDHA (lactate dehydrogenase A)
- MYH9 (myosin heavy chain 9)
- SF3B1 (splicing factor 3b subunit 1)
- HDLBP (high density lipoprotein binding protein)
- GPC5 (glypican 5)
- GPRC5A (G protein-coupled receptor class C group 5 member A)
- YBX1 (Y-box binding protein 1)
- FLNA (filamin A)
- GNPDA1 (glucosamine-6-phosphate deaminase 1)
- MKI67 (marker of proliferation Ki-67)
- FERMT1 (FERM domain containing kindlin 1)
- APLP2 (amyloid beta precursor like protein 2)
- RAD51B (RAD51 paralog B)
- EIF4G1 (eukaryotic translation initiation factor 4 gamma 1)
- CREB5 (cAMP responsive element binding protein 5)
- AKAP12 (A-kinase anchoring protein 12)
- MPRIP (myosin phosphatase Rho interacting protein)
- IMMP2L (inner mitochondrial membrane peptidase subunit 2)
- DNAJB6 (DnaJ heat shock protein family (Hsp40) member B6)
- KRT8 (keratin 8)
- SLK (STE20 like kinase)
- ZBTB7C (zinc finger and BTB domain containing 7C)
- MYO5B (myosin VB)
- HMGA2 (high mobility group AT-hook 2)
- RPL23 (ribosomal protein L23)
- SPTAN1 (spectrin alpha, non-erythrocytic 1)
- LRRFIP1 (LRR binding FLII interacting protein 1)
- S100A6 (S100 calcium binding protein A6)
- DENND1A (DENN domain containing 1A)
- RPL37A (ribosomal protein L37a)
- RPS2 (ribosomal protein S2)
- ASPH (aspartate beta-hydroxylase)
- NCOR2 (nuclear receptor corepressor 2)
- SORL1 (sortilin related receptor 1)
- MYO1B (myosin IB)
- HSPD1 (heat shock protein family D (Hsp60) member 1)
- SEMA3B (semaphorin 3B)
- FN1 (fibronectin 1)
- AGAP1 (ArfGAP with GTPase domain, ankyrin repeat and PH domain 1)
- PSMD11 (proteasome 26S subunit, non-ATPase 11)
- EMP1 (epithelial membrane protein 1)
- EPHA2 (EPH receptor A2)
- PTPRG (protein tyrosine phosphatase receptor type G)
- EXT1 (exostosin glycosyltransferase 1)
- PARD3 (par-3 family cell polarity regulator)
- HDGF (heparin binding growth factor)
- LAMA4 (laminin subunit alpha 4)
- EEF1G (eukaryotic translation elongation factor 1 gamma)
- RCOR1 (REST corepressor 1)
- ILF3 (interleukin enhancer binding factor 3)
- EPB41L2 (erythrocyte membrane protein band 4.1 like 2)
- PPP1R15A (protein phosphatase 1 regulatory subunit 15A)
- GRB10 (growth factor receptor bound protein 10)
- EFNB2 (ephrin B2)
- RPL37 (ribosomal protein L37)
- STIP1 (stress induced phosphoprotein 1)
- SPTBN1 (spectrin beta, non-erythrocytic 1)
- KRT19 (keratin 19)
- CANX (calnexin)

Decreased expression (100):
- CD55 (CD55 molecule (Cromer blood group))
- LMO7 (LIM domain 7)
- AREG (amphiregulin)
- HSPA5 (heat shock protein family A (Hsp70) member 5)
- EGFR (epidermal growth factor receptor)
- GAPDH (glyceraldehyde-3-phosphate dehydrogenase)
- OXR1 (oxidation resistance 1)
- CD36 (CD36 molecule (CD36 blood group))
- RBM25 (RNA binding motif protein 25)
- TMSB10 (thymosin beta 10)
- NCEH1 (neutral cholesterol ester hydrolase 1)
- PDE4B (phosphodiesterase 4B)
- RPS24 (ribosomal protein S24)
- SERINC5 (serine incorporator 5)
- TAF1D (TATA-box binding protein associated factor, RNA polymerase I subunit D)
- ITPRID2 (ITPR interacting domain containing 2)
- RPS6KA3 (ribosomal protein S6 kinase A3)
- PDLIM5 (PDZ and LIM domain 5)
- NAALADL2 (N-acetylated alpha-linked acidic dipeptidase like 2)
- IER3 (immediate early response 3)
- GOLGA4 (golgin A4)
- ATXN1 (ataxin 1)
- RALGPS2 (Ral GEF with PH domain and SH3 binding motif 2)
- TPT1 (tumor protein, translationally-controlled 1)
- ASNS (asparagine synthetase (glutamine-hydrolyzing))
- NEMF (nuclear export mediator factor)
- PHLDA1 (pleckstrin homology like domain family A member 1)
- YAP1 (Yes1 associated transcriptional regulator)
- VCL (vinculin)
- SMARCC1 (SWI/SNF related BAF chromatin remodeling complex subunit C1)
- IARS1 (isoleucyl-tRNA synthetase 1)
- TBL1XR1 (TBL1X/Y related 1)
- SLC12A2 (solute carrier family 12 member 2)
- KITLG (KIT ligand)
- NR4A2 (nuclear receptor subfamily 4 group A member 2)
- SPRED2 (sprouty related EVH1 domain containing 2)
- FAM3C (FAM3 metabolism regulating signaling molecule C)
- EIF1 (eukaryotic translation initiation factor 1)
- SLC25A36 (solute carrier family 25 member 36)
- STRN3 (striatin 3)
- EVA1C (eva-1 homolog C)
- GARS1 (glycyl-tRNA synthetase 1)
- CDK13 (cyclin dependent kinase 13)
- ARHGAP32 (Rho GTPase activating protein 32)
- PTBP2 (polypyrimidine tract binding protein 2)
- RAB10 (RAB10, member RAS oncogene family)
- RUNX2 (RUNX family transcription factor 2)
- PPP2R5E (protein phosphatase 2 regulatory subunit B'epsilon)
- AXIN2 (axin 2)
- TNPO1 (transportin 1)
- PTMA (prothymosin alpha)
- ANXA1 (annexin A1)
- MTAP (methylthioadenosine phosphorylase)
- RNF43 (ring finger protein 43)
- DSCAM (DS cell adhesion molecule)
- NIPBL (NIPBL cohesin loading factor)
- TNFRSF10B (TNF receptor superfamily member 10b)
- MAP3K2 (mitogen-activated protein kinase kinase kinase 2)
- ADNP (activity dependent neuroprotector homeobox)
- NR4A1 (nuclear receptor subfamily 4 group A member 1)
- USP34 (ubiquitin specific peptidase 34)
- NKTR (natural killer cell triggering receptor)
- ATL2 (atlastin GTPase 2)
- PUM2 (pumilio RNA binding family member 2)
- ARL5B (ARF like GTPase 5B)
- PPFIA1 (PPFI scaffold protein A1)
- EIF5B (eukaryotic translation initiation factor 5B)
- NCOR1 (nuclear receptor corepressor 1)
- JMJD1C (jumonji domain containing 1C)
- MAP4K5 (mitogen-activated protein kinase kinase kinase kinase 5)
- MNAT1 (MNAT1 component of CDK activating kinase)
- G2E3 (G2/M-phase specific E3 ubiquitin protein ligase)
- ZMYM2 (zinc finger MYM-type containing 2)
- HP1BP3 (heterochromatin protein 1 binding protein 3)
- ADGRA3 (adhesion G protein-coupled receptor A3)
- RPLP0 (ribosomal protein lateral stalk subunit P0)
- MAP2K4 (mitogen-activated protein kinase kinase 4)
- REV3L (REV3 like, DNA directed polymerase zeta catalytic subunit)
- PHF14 (PHD finger protein 14)
- NAP1L1 (nucleosome assembly protein 1 like 1)
- MED13L (mediator complex subunit 13L)
- TCF12 (transcription factor 12)
- OGA (O-GlcNAcase)
- GPHN (gephyrin)
- MED13 (mediator complex subunit 13)
- FNDC3A (fibronectin type III domain containing 3A)
- BIRC6 (baculoviral IAP repeat containing 6)
- FHL2 (four and a half LIM domains 2)
- BIRC3 (baculoviral IAP repeat containing 3)
- ARID4B (AT-rich interaction domain 4B)
- SREK1 (splicing regulatory glutamic acid and lysine rich protein 1)
- ZNRF3 (zinc and ring finger 3)
- RALA (RAS like proto-oncogene A)
- KHDRBS1 (KH RNA binding domain containing, signal transduction associated 1)
- TXNRD1 (thioredoxin reductase 1)
- ARL15 (ARF like GTPase 15)
- CTSB (cathepsin B)
- SRSF11 (serine and arginine rich splicing factor 11)
- PAXBP1 (PAX3 and PAX7 binding protein 1)
- MTUS1 (microtubule associated scaffold protein 1)
